Organism: Homo sapiens
Source: Harmonizome dataset DeepCoverMOA Drug Mechanisms of Action
Set type: drug perturbation
Association: gene-small molecule associations by differential expression of gene following small molecule perturbation
Measurement: protein expression by mass spectrometry

High expression (100):
HMGCR, TTYH3, ALMS1, PLEKHG6, KLF2, ZGRF1, ITFG2, ZBTB6, XRCC5, TOMM5, CCDC15, RPL26, INPP5J, LMTK2, ZNF707, FAT2, ZNF525, C19orf25, M1AP, JPT1, HMGCS1, PCSK9, MICB, PTGES, ADSS1,
RNF115, PWWP2B, RAB24, DBI, EMC10, PXMP4, CDX2, MIDN, PER1, FN1, MAPK14, COMMD8, BLOC1S4, DIPK1B, HES1, CYP51A1, LYST, SF3B5, TRIM37, GATA2, CIC, RARA, GET1, TNKS2, ZNF639,
ERH, PRSS12, ZNF496, MCFD2, FAM135B, PWWP3B, GRAMD1A, TMSB10, TLE1, PLA2G4B, ZFHX4, FKBP5, ZNF618, KLHDC8B, KATNIP, SH2B3, KLHL18, COMMD6, H3C15, CSNK1G3, TRAF5, GTF2IRD1, AGAP2, MXRA7, BCAS2,
CCDC127, FGA, MT2A, PFDN1, F2R, SQLE, ABCC9, SNX19, DCTPP1, ZC3H14, BANF1, CCDC138, HYPK, PITPNC1, ALKBH7, SNRK, PHF1, CNTLN, SH3D19, ABHD15, TMEM40, E2F2, ISCA2, KLHL2, PCNX3

Low expression (100):
SKIL, KALRN, PLEKHH2, ZSWIM6, VAV1, ADCY10, CILK1, NR1D2, TTLL4, SYN2, PCOLCE2, ZNF444, TAF8, NPDC1, CYP1A1, SULF2, FKTN, NR3C1, CCDC158, DNAL4, TRMT11, PLEKHG1, IFFO2, MAP2K5, COL6A2,
OSBPL7, FBXL2, ZFP30, RNF220, ZNF587, SELENOI, METTL22, CAPN6, NRXN3, LMOD1, ICAM1, BCL9, SPIRE1, PIWIL2, MTUS2, ZNF611, HSPA1L, ZNF503, ITGB1BP1, DES, CCNE1, ZNF286B, PRG4, MIB2, ITPKB,
BPTF, VPS72, PHLPP2, CDC42EP3, ULK1, MCOLN3, NUDT14, CILP2, ADAM21, STING1, DCAF17, ERCC6, NUDT12, NRF1, MKRN1, PIP5K1A, COX16, MOCS1, USP19, TTC14, FHOD3, PLEK, TBC1D25, PARP16, SLC25A23,
DST, TRAK2, ZNF317, MIS12, TIMP2, EEIG2, SORBS1, CCDC112, PLSCR3, RAB40C, PRDM4, BDNF, NCOA1, EPHA5, PPT2, FBXO44, SCLT1, WASHC2C, TCF7L2, SFI1, RILPL2, CEMIP, KDELR2, NCOA6, PABIR1

Set: Dichlorisone
Link: https://pubchem.ncbi.nlm.nih.gov/compound/20054892
